Organism: Homo sapiens
Source: CM4AI KOLF21J CRISPRi Gene Perturbation Atlas, Harmonizome

Up-regulated genes (232):
GAB4, RAP2A, ZNF44, MED13, ANXA13, FETUB, TEPSIN, WNT8B, ZAR1, PNPLA2, C6, GNB5, TMEM209, WFDC1, NPAP1, LRRC63, PGM5, APOC4, NOX1, CACNG3, POTEI, TRIML2, RAMACL, FABP1, SKA2,
NMUR2, MS4A3, TCEAL5, SPDYE4, SIX1, RASSF4, SERPINI2, SIM1, SPDYE17, CES4A, HTR6, EIF3CL, MARCOL, THNSL1, ACSM2A, A3GALT2, RETN, SP7, HTR1E, TMEM176B, OR4M2, TECRL, ASB10, FSHR, ACP4,
ZPLD1, REDIC1, TMEM72, TAS1R1, ZNF512B, AOC1, MYH13, TM7SF3, TRPC5OS, NOTO, MUCL1, LGALS4, PDCD1LG2, TNFRSF19, GAL3ST2, STARD6, LCOR, LOC114841035, AGXT2, CREBRF, MST1, SLC16A6, SPOCK2, PPP6C, FXYD2,
ACY3, HIGD1C, CEACAM8, STX11, HPR, CPO, ARMCX5-GPRASP2, KCNT1, LRRC38, LST1, ZNF322, TXLNA, C1QTNF9B, FCGR2B, PAX7, PGR, NAA11, SPACA5, P2RY8, OGDHL, ZBED6, CCL5, STN1, TREML1, TAF11,
IRF2BP1, CALHM2, RGPD4, TAFA2, TRIM7, ADGB, CASQ2, CYP2W1, COL11A2, UBQLNL, GATA6, LINC02798, PDE9A, TECTA, EFCAB9, MR1, DES, TMPRSS13, OR51A7, EXD2, TPP1, ACOX2, KCTD17, KIF4B, TAF5,
SPMIP9, IL1A, PROX2, TDP2, MTRR, LPO, DSTN, SPDYE6, PTGER4, TM4SF20, DNAAF19, VSIR, C2orf78, NDUFS7, SYCP1, CYP17A1, SPI1, CMTM5, ARHGAP15, LRRC10B, CARMIL3, CCDC177, MAS1, SCD, EIF4EBP1,
HCK, SCIN, RNF25, SH2D6, SPRR1B, PLG, IL17RD, PCP2, CARD6, ASB14, MFSD6L, ITGB3, PCDHGA12, TLR7, GDAP1L1, ZNF471, SLC35G5, SERPINB3, TRPC7, ACE2, S100B, PRB1, TAF7, ZNF99, TWIST1,
SSTR1, PCDHB9, FAM90A12, S100A14, HNRNPL, GREM1, TUBB1, ANKRD49, SP2, GPR26, PLA2G2C, SELPLG, SLC6A2, VILL, PCDHA2, CLEC18B, AMDHD1, TDO2, OLAH, FRS3, ADAM18, CHRM1, RAMP3, CD6, TMC3,
ZNF180, NACAD, KLHL10, CD86, SEC23B, CD209, PABPC1L2B, GPAT2, ATP5PD, TRIM24, LOC102723971, KLHL35, PRRX1, BRWD1, CYBB, EPCIP, RNF39, PHACTR4, CCDC198, S100PBP, SLC35D3, PLEK2, PTK2B, PLCZ1, CFAP99,
SLC40A1, MEX3C, SYNGR1, GSTM2, PDC, TYK2, BRF1

Silenced gene: ZFYVE19
